# Thymopentin_NCI-H23

Organism: Homo sapiens
Source: Harmonizome dataset Tahoe Therapeutics Tahoe 100M Perturbation Atlas
Set type: drug perturbation
Association: gene-drug perturbation associations by differential expression of gene following drug perturbation
Measurement: gene expression by RNA-seq

Thymopentin perturbation in NCI-H23 cell line (Tahoe Therapeutics)

Increased expression (100):
ERRFI1, TXNRD1, TRIO, EEF1A1, ZFAND3, GRAMD1B, KPNA4, RTN4, IMMP2L, PUM2, CAMTA1, PPP6R3, JMJD1C, SMYD3, NIPBL, HNRNPA2B1, STAT1, ANKRD36, ANO6, PDE4D, KDM3A, OGA, HIVEP2, HSPA8, EXOC4,
ITGB1, KLF7, MYH9, GBE1, MDM2, SMURF2, MNAT1, MED13L, PRELID2, MARCHF4, MACF1, ZFC3H1, AGAP1, YAP1, MAPK8, WDPCP, CTTNBP2NL, XPO1, WWOX, PPME1, HERC4, ATL2, TAS2R14, OGT, FMNL2,
SLC4A7, ATP11A, CUL3, IGF1R, CDK17, RPL4, RAD51B, SPAG9, MEMO1, TRIM33, CDYL, SPRED2, NCKAP1, RRM2, GSK3B, EIF4B, DYNC1H1, SNRNP200, PTK2, HIF1A, FAF1, ANXA5, PHIP, FOXJ3, THSD4,
NFAT5, SRGAP1, PPM1L, SMCHD1, NBAS, DYRK1A, CKAP5, GMDS, TFPI2, EIF3A, MDGA2, TMEM41B, LRPPRC, RASA2, CCNY, DDAH1, RASAL2, ERC1, TOP2B, WNK1, PPP3R1, VCL, NR6A1, PSME4, USP34

Decreased expression (100):
- GAPDH (glyceraldehyde-3-phosphate dehydrogenase)
- TMSB10 (thymosin beta 10)
- VIM (vimentin)
- PABPC1 (poly(A) binding protein cytoplasmic 1)
- PTMA (prothymosin alpha)
- EGR1 (early growth response 1)
- HSP90B1 (heat shock protein 90 beta family member 1)
- RPS3 (ribosomal protein S3)
- TPI1 (triosephosphate isomerase 1)
- RPS8 (ribosomal protein S8)
- POTEF (POTE ankyrin domain family member F)
- PFN1 (profilin 1)
- MT2A (metallothionein 2A)
- RPL37 (ribosomal protein L37)
- RPL35A (ribosomal protein L35a)
- ACTG1 (actin gamma 1)
- RPL23 (ribosomal protein L23)
- AKAP12 (A-kinase anchoring protein 12)
- FTL (ferritin light chain)
- RPLP1 (ribosomal protein lateral stalk subunit P1)
- RPS27 (ribosomal protein S27)
- RPL37A (ribosomal protein L37a)
- RPL8 (ribosomal protein L8)
- EEF2 (eukaryotic translation elongation factor 2)
- RPS19 (ribosomal protein S19)
- RPL26 (ribosomal protein L26)
- RPL12 (ribosomal protein L12)
- RPS6 (ribosomal protein S6)
- RPS21 (ribosomal protein S21)
- HSP90AB1 (heat shock protein 90 alpha family class B member 1)
- TPM2 (tropomyosin 2)
- HLA-B (major histocompatibility complex, class I, B)
- RPS15 (ribosomal protein S15)
- RPLP0 (ribosomal protein lateral stalk subunit P0)
- RPL31 (ribosomal protein L31)
- TPT1 (tumor protein, translationally-controlled 1)
- RPS29 (ribosomal protein S29)
- RPLP2 (ribosomal protein lateral stalk subunit P2)
- RPL36 (ribosomal protein L36)
- RPS4X (ribosomal protein S4 X-linked)
- RPS12 (ribosomal protein S12)
- EIF1 (eukaryotic translation initiation factor 1)
- VDAC1 (voltage dependent anion channel 1)
- YWHAB (tyrosine 3-monooxygenase/tryptophan 5-monooxygenase activation protein beta)
- RPS10 (ribosomal protein S10)
- IGF2 (insulin like growth factor 2)
- RACK1 (receptor for activated C kinase 1)
- LOC102724023 (glutamine amidotransferase class 1 domain containing 3B)
- RPL9 (ribosomal protein L9)
- RPL19 (ribosomal protein L19)
- GNAS (GNAS complex locus)
- RPS27A (ribosomal protein S27a)
- EIF4A1 (eukaryotic translation initiation factor 4A1)
- ITPR2 (inositol 1,4,5-trisphosphate receptor type 2)
- TPM4 (tropomyosin 4)
- KTN1 (kinectin 1)
- HSP90AA1 (heat shock protein 90 alpha family class A member 1)
- P4HB (prolyl 4-hydroxylase subunit beta)
- RPS13 (ribosomal protein S13)
- RPL32 (ribosomal protein L32)
- POLR2A (RNA polymerase II subunit A)
- RPL34 (ribosomal protein L34)
- RPL7A (ribosomal protein L7a)
- RPL18 (ribosomal protein L18)
- RPL28 (ribosomal protein L28)
- ERO1A (endoplasmic reticulum oxidoreductase 1 alpha)
- ATP5F1B (ATP synthase F1 subunit beta)
- RPL11 (ribosomal protein L11)
- RPL35 (ribosomal protein L35)
- RPS25 (ribosomal protein S25)
- RPL36A (ribosomal protein L36a)
- HMGA1 (high mobility group AT-hook 1)
- WSB1 (WD repeat and SOCS box containing 1)
- RPS17 (ribosomal protein S17)
- LMAN1 (lectin, mannose binding 1)
- BPTF (bromodomain PHD finger transcription factor)
- CANX (calnexin)
- HSPA5 (heat shock protein family A (Hsp70) member 5)
- LDHA (lactate dehydrogenase A)
- SCD (stearoyl-CoA desaturase)
- RPS24 (ribosomal protein S24)
- RPL5 (ribosomal protein L5)
- TANC2 (tetratricopeptide repeat, ankyrin repeat and coiled-coil containing 2)
- RPS14 (ribosomal protein S14)
- PTPRF (protein tyrosine phosphatase receptor type F)
- CCT4 (chaperonin containing TCP1 subunit 4)
- TOP2A (DNA topoisomerase II alpha)
- S100A10 (S100 calcium binding protein A10)
- NUCKS1 (nuclear casein kinase and cyclin dependent kinase substrate 1)
- MTHFD1L (methylenetetrahydrofolate dehydrogenase (NADP+ dependent) 1 like)
- HDGF (heparin binding growth factor)
- CALR (calreticulin)
- CCND1 (cyclin D1)
- EIF5B (eukaryotic translation initiation factor 5B)
- NAP1L1 (nucleosome assembly protein 1 like 1)
- WASF2 (WASP family member 2)
- PKM (pyruvate kinase M1/2)
- MYL12A (myosin light chain 12A)
- MARCKS (myristoylated alanine rich protein kinase C substrate)
- S100A6 (S100 calcium binding protein A6)
